# CPC012 MCF7 6H-vu0418946-2-10.0

Organism: Homo sapiens
Source: Enrichr library LINCS L1000 Chem Pert
Set type: genes differentially expressed after treatment with a drug or compound
Resource: https://clue.io/

Up-regulated or higher (73):
DDB2, ADA, CEP76, DR1, APC2, GADD45B, DPYSL4, UTP25, ATP1A1, FLJ42627, ABCC6, STIMATE, RAP1GAP, BIRC2, ARHGAP22, CD44, ERAL1, ZNF821, PAX4, C19orf53, RFX5, HLTF, COLGALT2, PRCP, BMP15,
FAIM, FBXL12, APC, ADH5, AASS, NKAPD1, HEMK1, IDUA, RNASET2, ABCA4, ARL4C, TANK, CACYBP, TCP11L1, GRN, APOA1, GTF2H3, ZNF83, ARHGAP19, AKR1C1, BRAP, EPS8L2, JMJD7, ERG, BICC1,
HLF, ESR1, BTBD3, ATP11A, SH3BP5, CCDC59, STAT3, CD300A, TRIM13, CASP10, ADCY2, TLCD3A, DKFZP434A062, C11orf71, CCDC81, APOE, DCK, ASAP2, HEBP1, UBQLN2, GHR, CCR9, CARMIL1

Down-regulated or lower (19):
AJAP1, ASGR1, CHIC2, CNIH1, CROCCP3, DAXX, DCAF8, EGFR, EID1, GPATCH3, HROB, ITGA2B, LSR, MYL9, NR0B1, NR0B2, OXCT1, RPN1, TFDP1
